# CPC003 PC3 24H-ivermectin-10.0

Organism: Homo sapiens
Source: Enrichr library LINCS L1000 Chem Pert
Set type: genes differentially expressed after treatment with a drug or compound
Resource: https://clue.io/

Up-regulated or higher (69):
CBLL1 HSD17B11 GREM2 JUN ATXN2L EDEM3 GTSE1 B9D2 ATN1 SNCA C2CD5 PMP22 MNAT1 FZD9 ARHGAP35 RBM15B CTRB2 CRY2 APMAP CD4 DYNC2LI1 SLC27A3 CEP76 FBXO11 CROCC
UBE2C ECD CCL25 DNAH9 CEBPD UNC93B1 ARID5A FOXRED2 ASRGL1 CCND1 ADCY2 RRP8 HEMK1 ERLIN1 ANP32A ADH5 GRID2 RSU1 CCR9 CDHR1 CYP2J2 BCR HMGA2 MAIP1 CDH3
COL8A2 ATXN10 CYP2W1 DRD2 APOE VWA7 DBH ST3GAL6 HNRNPL C1QB PLK1 PTK2B CASP10 ASAH1 CPA4 DCAF10 BCAT2 KIF15 KCNK5

Down-regulated or lower (37):
ACTR5, ATP2B2, ATP6V1D, BSPRY, BTBD3, CCDC81, CEP57, COX5B, CR2, CRISP3, DAXX, DTNB, EED, FGFR3, FMO5, FXYD3, GPX7, GUCY1A2, H2AC6, HSPH1, ITCH, KCND3, LHCGR, LYRM1, NCK2,
OXCT1, PAFAH1B3, PTPRC, RPA1, RREB1, STAT5B, TNIP1, TRAM2, WEE1, WNT7A, WSB2, YRDC
